Organism: Homo sapiens
Source: DSigDB (part 1 of 2)
Evidence: expression signature from Connectivity Map microarrays

Down in HL60 cells (543):
FUT7 TCF25 GINS3 SELPLG NAV3 PECAM1 TRIM13 IKZF1 MIR664B CSK LINC00623 ATG7 MIR3658 PTGS1 PLXNB2 PRDM13 PNISR RNF44 FXN GSAP CARD9 CKAP4 CEBPG ZNF24 SLC43A1
BCL11A SNX5 SERPINB2 TOR1AIP1 TRAC TNS3 ATP8B4 ZBED1 PRNP LYST TIMCC SNORD10 RNH1 DAZAP2 ZFR SRSF4 TMX4 TMPO SLC25A13 GBE1 CYREN TNPO2 XBP1 GPR183 SASH3
TRDC ADNP FMC1-LUC7L2 PLEKHO1 NUDT3 ECPAS TOE1 NFKBIA PLIN2 TGIF1 SNAPC5 PHF11 ANAPC13 EVI2B MCM9 NFYC RAF1 MNDA CTBP1 TRIP12 SMAD1 ZC3HAV1 NUP50 HNRNPL ELF1
WIPF1 TRIM21 NOP16 SPOP CDKN1B PRDM10 DIDO1 DEAF1 P2RY2 CTPS1 BDH1 MAFG LYL1 TRAF3IP3 DOK2 PLK1 STAG1 RASGRP2 ARHGAP45 LRP8 GRAMD4 HAL NACC2 IL1R2 RABEP2
PPRC1 MDC1 ST3GAL6 RHOH SYNE3 DENND4B FNDC3B BATF3 CAMTA2 ALDH5A1 SLC43A3 FRMD4B LILRA2 NSD2 TXNDC15 ZFP64 TMEM185B PIGB SLC19A1 ANXA8 WT1 TGFBR2 ENDOG IRAK3 RBM23
LMO2 CARD8 AKAP8 TMF1 FLI1 RRM2 GYPC SNORA56 EVI2A CYP20A1 YWHAH NUDT15 RNF125 KAT6B SLA ZMYND8 RAB27A CERS2 PATZ1 ECHDC2 DARS2 TRIP6 PUS1 GSE1 LTB
RESF1 RASSF2 GALNT7 CD244 MIR124-1 PLAUR NCF1C UBTF MX2 ZCCHC8 ETV6 PTER RNASE6 UBL4A ZMYM6 EXOSC10 MTR MID1IP1 TRIM44 LIG3 DCPS MEIS2 TRIB3 CCL3L3 BHLHE40
SLC22A4 ADORA2B IFRD2 SMG9 PDE4B STAT6 TIMELESS COQ7 SYK BCLAF1 CD300A TRIM14 RREB1 POLE2 STK10 MLST8 DNAJB12 TRIM8 LRRC8D PSMB10 ARHGEF2 TARP U2AF2 AMPD3 KMT5B
CBFA2T3 GMEB2 KIF15 HNRNPH3 GRK2 RUNX1-IT1 STC2 SUMO3 XPO1 ZMYND11 ZNF26 IL6R FBXO11 MPDU1 JADE1 SEPHS1 NR2F2 FES SLC29A2 VAV1 IL23A MYC FMNL1 EIF2S2 RNF220
MBD3 ZEB2 CCNA2 C3AR1 RPRD2 SNUPN CAD CEBPD NSMAF MS4A6A ZNF692 KBTBD2 TERT PHIP MEPCE PIGO AKAP1 ARHGEF40 HMGB3 BCL2 FCGR1BP PPAN-P2RY11 PPIF PYCARD FOXM1
CHTOP PARP8 PARP4 IGF2BP3 GPR18 PMF1 THOC6 ATF1 SLC35F2 SNORA73A SLC7A1 SETDB1 KCTD12 CDK12 TASL BAG2 METTL1 IFNGR2 NUP210 GNA15 XPOT RIN3 MIR124-1HG GRB10 ACSL5
CREBBP ATF5 ACTN1 FCGR1CP VPS52 CCR1 CCL2 GATA2 KEAP1 UCK2 ZBTB1 FADS1 HLX PTPRCAP RASSF1 TLK1 CLPX VRK2 PLAU GTF2I VCAN VSIG4 ST7 LARP1 PPP4R3A
NETO2 FUBP1 CTDSP1 CCL3L1 MMACHC SPART NUP205 WDR6 CD14 RABGGTA EIF4A1 FGR ZFP36L2 CXCR4 SPRY2 LAIR1 LUC7L2 MICALL1 SLC2A5 NDUFA6 PTPN6 GMIP SLC1A4 RGS19 VEGFA
HNRNPUL1 TNFRSF1A HCFC1 OGFRL1 FCGR1A NUP62 FAM216A FAR2 SIRPA METTL4 ARAF POLR3B TRAJ17 PCK2 LAT2 KAT7 BAZ2B SRSF6 COIL PUM2 TMEM87A KAT5 COLGALT2 NIBAN1 PON2
GNL3L ITGAL SREK1 STAG2 HK2 TFEC NFE2 RGS1 NBN SNORA70 CYP1B1 SCMH1 CYBRD1 TTC27 RCBTB2 LANCL2 CCR2 POGK MEF2D WDR74 SMARCB1 SLC11A2 CTSG GABPB1 SYNCRIP
ZNF573 EXOSC2 HOMER3 SIGLEC7 QTGAL ERLIN1 TRAV20 NFATC1 FBXO41 TLK2 KBTBD11 HMGXB4 GATAD1 ENOSF1 KDM3B LRRC41 PHF2 MTPAP WDR43 PTAFR ASXL1 SRSF8 MBP GFI1 IL1RN
NCOA2 DLG5 BCOR RPS10-NUDT3 IRAG2 TASOR YARS2 CYTIP VGLL4 OTUD4 NFKB1 ZBTB14 PHF21A TRMT2B SETD1B WT1-AS DKC1 USP13 MCM7 ARID1A CCL3 DDX17 SRSF1 ANP32A-IT1 EMG1
KPNB1 CEBPE CXCL8 NRP1 KCNN4 ERBIN SERPINB8 EIF5 TOR1A ARFGAP2 ENG HHEX PRMT3 TMEM223 PCNX1 ZMIZ1 ITGA4 PEF1 NDST1 GLIPR1 SLC16A7 JADE2 TMEM35B ATAD2B WEE1
VLDLR ADGRE5 P2RX1 SNORA67 BAZ1A NCF4 MDFIC TRGC2 ATP10A CACNA2D3 HNRNPU RBM10 ST7-OT3 HCK TRPM2 NFIC METTL18 KHNYN SCAF11 DCTD SPI1 RXRA DYRK1A FRY HGF
IL17RA CLEC11A LCP2 NCOA6 CASD1 LMNB1 CCL4 PTPN7 CTBP2 SERPINB10 E2F8 TRRAP YARS1 FAM20B DGLUCY CLEC5A TNS1 RCC1L BID ZC3H4 SLC7A11 SNORA48 TLR2 SENP6 INPP5D
RPL10 WARS2 CALHM2 POLR3E FUT4 BMI1 ZNF804A CTCF TNF METTL8 RBM39 FPR1 PPP2R1A COMMD3-BMI1 MSL1 SMARCA4 MYB ADCY7 PLEKHA2 ELOVL1 ELF4 PPAN SMYD2 TRAF3 ADAP1
TBL1XR1 NMI DDIT4 SLC38A1 SINHCAF LOC101060521 PIK3CD SNHG3 ANXA8L1 UBXN8 CUL1 SCAF8 ADI1 AHNAK BCAT1 MIR1908 CD69 CD58

Up in HL60 cells (667):
PCNX2, RANBP6, SLC35A2, IFI30, RMC1, KLF2, ST6GALNAC4, RCN2, MIA3, LRRC42, ZNF277, KIN, ATG101, RNF141, DEXI, CCSER2, TRIM34, PRAF2, LOC100996761, NKIRAS2, DDAH2, RUBCN, BCL6, RASA4, BBS1,
ALOX5, ANO10, HSPA1B, APMAP, PIK3C2A, BRMS1, SERPINE2, MNAT1, SERPINI1, TCTN3, DZIP3, AREG, H3-3A, DYNLT1, IL11RA, TM2D3, MUSTN1, AGFG2, SRGAP2, ASMTL, ALAD, CAMLG, EGR2, ANKRD27, SRGAP2D,
TTC1, NMRK1, NEK1, RNF25, ACTR10, VWA5A, ADD3, SAP130, MAPRE2, TRAFD1, GNS, PFKM, ZMAT3, ATP6V1B2, HMCES, ESS2, IFT88, SH3BP5, RRAS, SPATA2, CDKN3, ZCCHC24, CASP9, SAC3D1, GTF3C1,
DAPK3, MYBL1, SENP5, CDKN2D, CHUK, PRKACA, KIDINS220, GOLGB1, HECTD3, NDUFA2, H2AC25, GLYR1, ECI2, NEK2, ARMC9, ID2B, H1-10, FGF9, CYP2R1, PIGN, HSPA1A, FBXO3, FEZ1, CTNS, NEU1,
GARRE1, PCYOX1L, UGCG, CKB, GM2A, FIG4, SOD2, VPS8, GSDMB, AHR, GMCL1, DYNLT3, VAMP3, MAP3K7, PKIG, PEX11B, NEAT1, MMUT, IER5, H2BC5, EFCAB11, MED20, TUSC2, LPIN1, STEEP1,
MITF, CRYZ, RPS6KC1, MT2A, MBNL2, DNAJC6, PLEKHM1, AKTIP, TSPAN13, TIGAR, CLEC4A, KCTD13, EHD4, SYNGR2, MOSPD2, CLCN3, SNN, SSBP2, KCNJ2, HEBP1, FAM131A, ATP6V1H, PLGLB1, MYO6, PEX3,
ZSWIM8, RNF114, HERC5, ACAD8, NAPA, NXF1, OVGP1, ALDH6A1, TMEM134, HPSE, ZNRD2, PLA2G4A, ADARB1, NUP133, MLF1, INA, TM7SF2, MATCAP2, GCAT, RRAGC, ZNHIT1, TFIP11, AMIGO2, MAGT1, ATP10D,
CHMP5, TK1, TTLL1, AK1, POU4F1, FUCA1, SNX1, MAK, STK38L, BIK, PFN2, PCDH9, ZFYVE16, SUOX, SNAP29, RETSAT, TMEM14A, CDKN1C, GPN3, SLC31A2, KLF4, ATP6V1C1, SEPTIN6, POGLUT2, SNAPC1,
MAN1A1, ARHGAP29, PCSK7, EXT1, ABCD3, SHQ1, NPC1, EMC2, ATG2A, CDK2AP2, LYSET, LRRFIP2, TRIM9, FZD5, ATP7A, FAM117A, PLGLB2, LIMA1, FERRY3, MAP2K6, SLC9A1, CLPTM1, TMT1A, POLB, RIMS3,
ATP6V1A, ABHD6, EXTL2, PEX1, FAM53C, SGK1, NMT2, DHX29, ARL3, TBC1D16, MARCHF8, KATNIP, NOSIP, ORMDL2, BRD3OS, CETN2, NME7, PLEKHA5, SOAT1, CLEC16A, GRK5, GET1, PAQR3, CALM2, GLRX,
MARCHF2, LZTFL1, RPGRIP1L, CDC50A, BLVRA, AVPI1, CRY1, GK, FKBP1B, TSSK2, STK38, TRIP4, TMEM41B, RABL2A, HEXIM1, DOP1A, GDE1, ATG4A, WDR70, GTF2B, SEL1L, CHP1, GOLGA7, PTGS2, AREL1,
VCL, RECQL, GNA11, IFT57, STX12, SPINK2, TPBG, SGMS1, FNBP1L, DDX52, CYLD, RETREG1, CRIPT, PCLO, RASA4B, DLEU1, ASB6, NPL, GCDH, SYT11, CORO1C, DHRS1, NIT1, PPARD, MT1H,
CCS, LOC100129518, GDI1, TIPARP, NAGK, STAM, CEP104, NARF, RPAP3, TRIM6-TRIM34, HNRNPUL2-BSCL2, RAP2A, MNS1, RECK, DSP, TUBB2A, STXBP1, TULP4, RBBP5, TPMT, ZNF79, SRD5A1, HEY1, TOX4, SLC25A44,
PRUNE1, TOB1, SLC25A4, SAP18, EFNB2, CD59, RAD9A, CGRRF1, APPBP2, ID2, BACE1, CTR9, UTP14C, DYRK3, MARCKS, PDE6D, PGAP1, TOGARAM1, CXADR, TTI2, TBCCD1, SUN1, ZSCAN16, CHKA, TAF12,
PRDX2, TUFT1, VAMP1, RTF1, CLP1, TWSG1, BTN2A2, HSDL2, HINFP, PELI1, CALM1, NPRL2, GPSM2, TMCO6, TSGA10, POR, MAP1LC3B, SLC25A20, DPH3P1, MIR637, RGL1, EPHB2, IQCK, KIAA0513, SYNJ1,
EFHC1, GCA, TMEM120B, PDP1, TSEN34, CEP68, NTAN1, GGCX, MAN1A2, EVI5, H1-0, COPS4, ZC2HC1A, POLR2L, AAMP, STRN, ENAH, PGBD5, CRELD2, EPAS1, LOC100996792, KIF5C, CRISPLD2, ORC4, LCMT1,
MCTP1, TRIM52, MARCKSL1, VRK3, TNFAIP6, KANK2, MIPEP, SNTB2, STARD5, CAMSAP2, CYRIA, CDS1, CEP55, PMP22, BLCAP, TCEA2, LOC100507577, ANKRD46, SMIM8, CHMP1B, CBLB, SWAP70, C21orf91, CSRP2, CSRNP2,
EGR1, CBY1, IFT20, HBS1L, EMC3, MARK4, PITPNA, BLVRB, XPNPEP3, STX3, RUBCNL, PCYOX1, MFN1, MIR3656, PIK3R2, AP3M2, LTA4H, OASL, NCAM1, APBB2, GLS, TECPR2, ABHD2, SCML1, WIPI1,
CYB5A, WDR7, BMAL1, GAS2L1, CREB3, ACVR2A, IFT46, SCAPER, PDPK1, DCPH1, PALLD, GPS2, INPP4B, ASF1B, NHERF1, BSCL2, RABL2B, RABAC1, ATP6V0D1, CALU, LMAN2L, PTPN1, EPS8, SLC9A6, HLTF,
CHN2, SPSB3, ZNF324, STIMATE, PLA2G15, ARL6IP1, CYB5R1, TRAK2, DNAJC16, CRYZL1, ZWILCH, LMBR1L, G6PD, PRKAR2B, LHX2, PLGLA, TNFAIP1, STK17A, ETHE1, DFFA, TMEM184B, GCH1, NIPAL3, MICB, DAG1,
DOCK4, ATP1B1, NDRG3, TRAPPC4, FAM13A, KIFBP, LOC100996724, PLS1, PRKCI, MCOLN1, HERC1, ENO2, ZMIZ2, TSC22D1, VPS45, ARFIP1, PDE4DIP, PIK3R4, RIDA, CEP70, SATB1, ARMC1, ARHGEF3, DIPK1A, WDR47,
YIPF5, KLHL26, HAGH, RPS6KA2, PRKD2, GABARAPL2, H3-3B, GCC1, MKNK1, RCBTB1, TULP3, MT1G, CPTP, PEX16, RTN2, ACAA1, UNC45A, SDF2, CRAT, DAAM1, CEP76, RND1, SENP2, SNAP23, VMP1,
TPST2, MIR21, TST, KIF13B, MAP2K3, WDR19, TBPL1, SECISBP2L, ZKSCAN5, ARG2, MICAL2, PSENEN, INSIG2, TCFL5, SRP54, CCNA1, HCFC2, HOOK2, ANKRD6, ALDH8A1, CCDC28A, ST3GAL5, F11R, RAB40B, DHX16,
CALM3, TESK2, RANBP10, ITIH4, NQO2, NRGN, NPC2, PHKG2, PREPL, PLA2G12A, ACO1, FHL1, SERPINB9, STX2, MPZL1, UBE4A, PASK, PI4K2A, RRAGA, LONP2, KCTD5, CPNE3, MPP1, DYNC2I1, AAGAB,
GLTP, CPM, HDAC3, IFT52, MT1X, FAM89B, LIN37, DHX40, ROGDI, UBE2D1, INPP5F, UNC13B, OCEL1, CTNNBIP1, ATP6V0A1, DNAJB1, SCPEP1, MEN1, SPAG9, YIPF1, ATP6V1D, SPTAN1, DHTKD1, RAB33B, OAZ2,
SPATA7, SPTSSA, IDH3A, NTAQ1, RAD17, SUPT4H1, PHF20L1, SURF2, AAMDC, ACSL3, RABGAP1, ARL4C, DSE, EFNA4, PMM1, KATNB1, JPT1, MOSPD1, TPD52L1, SESN1, MYH10, IFT56, TPST1, RAB11FIP1, MIR4738,
MTSS1, FBXL18, ADRB2, MIR612, SAT1, MAST3, ASRGL1, HECTD4, RPAP2, ELMO2, MICA, MINPP1, CTSK, CHCHD7, ELOVL4, IK, R3HCC1

Down in MCF7 cells (588):
NETO2, RREB1, USP21, RIF1, USP16, ZNF787, TMEM223, KAT6B, METTL8, PLEKHA5, TNS3, GTF3C2, NSD1, RIPPLY3, CDC50B, TPBG, ARF6, ATF1, UBE3A, EGR3, RHOBTB1, HNRNPF, GTF2I, PDS5B, NDUFA6,
BCL3, CTBP2, E2F8, ZBED5, ZNF764, PHIP, ADCY1, VANGL1, SPIN2B, FAM193A, EXOSC10, RET, PCNT, CDT1, TRMO, SON, KCTD15, AFG2B, RAD21, NR2F6, FAIM, CNOT2, UCK2, CA12, CAP2,
ZNF335, KCNK1, IGF1R, PLK1, TFAP2A, CREBBP, DKK1, NUP210, SNAPC5, INHBB, GATA3, PARP2, S100PBP, WDR43, TSSC4, PIK3C2B, DAZAP2, SMARCB1, GMEB2, TOE1, ENOSF1, SLC25A38, ZNF688, MPDU1, DNAJB12,
TGFB3, TACC2, PPRC1, PTBP1, IFNGR2, AMIGO2, BRWD1, THOC6, DYRK1A, DNAAF2, NSMAF, EXOSC8, ADGRA3, XPO7, EP300, SRC, SUV39H1, MRPS18B, NFIB, MIR1257, E2F6, SPDEF, NUP62, FOSL2, TM9SF1,
PEF1, ERLIN1, ZZZ3, ELK4, NR2F2, WDFY3, KEAP1, LCMT2, TAB2, CFLAR, KDM3B, ILF3, SCARNA16, ADRA2C, IRX5, LRP8, LRFN4, F12, ZFP36L2, BRINP3, CDC7, SETD1B, MCM9, ZFP64, ZFP36L1,
TNFRSF12A, BAG2, STAG2, URGCP, SRSF7, DCTD, HMGXB4, MPPED2, CBFA2T3, FOXA1, SRSF1, RRN3P1, RDX, MDC1, TCERG1, CCND1, NACA, WDR74, BRD9, HNRNPH1, ZHX2, NRIP1, CHTOP, NCOA6, ZNF236,
FAS, ZFHX3, ELF1, SNW1, SLC61A1, PCGF1, ZNF146, GPR107, TUG1, SPOP, VRK2, QRICH1, MAP3K4, MEX3C, RNF44, CUL1, PPP1R3D, PBRM1, MIR664B, ST7, GPRC5C, ZNF24, TLCD3A, SNRNP40, NFIC,
TP53, P2RY2, DUSP4, CDK12, COA7, SREK1, PATZ1, OTUD4, ANGEL2, EFNA1, FOXD1, NFKB1, PPP4R3B, PTP4A1, ZC3H7A, DTWD1, SAMD4A, GOLPH3, FUBP1, LARP1, DIDO1, DKC1, SRSF4, MTPAP, COQ7,
TGFBRAP1, MBD3, CERS2, CDKN1B, RRS1, SLC35F2, SPIN1, SYTL2, ACKR3, HIVEP1, BUB3, ZMYND8, LOC101060521, SLC7A1, LPAR2, MARCHF7, UNKL, KAT5, XBP1, COBLL1, MOCOS, PHF2, PHLDA1, XPO1, PLCB4,
VPS54, ERBIN, CRTC3, TMPO, TBC1D30, TMEM268, POLR2M, PER2, TGIF2, DDX23, DGCR8, MLPH, REV1, BNIP1, BCL7A, SIDT1, YAP1, ERI2, BAZ1B, CREB1, TRAF5, COX20, EOGT, MAN2A2, PUF60,
NUAK1, SINHCAF, ATF5, PRR15L, RBM23, MSL2, ZNF239, ZNF33B, INPP4B, PCBP1, ZNF142, SLC29A2, SOCS6, UBXN8, TSKU, MIR3658, TRIM27, THBS1, ZBED1, USP13, ST20-MTHFS, CALHM2, PPAN-P2RY11, FHL2, SNORA56,
SLTM, ZMYM6, CEBPD, PIGC, NACC2, EIF5A, MACROH2A2, TRIM8, ENO1, DEPDC1, FXYD3, NMI, LRRC41, SETDB1, SMAD3, CDV3, ZC3H4, INAVA, UTP25, DDX17, AMOTL2, CLOCK, SNORA70, LY6G5C, TRAF3IP2,
RARA, MYC, EPN3, NLE1, FJX1, NSD2, NIP7, FAM30A, SCAF8, ZNF32, ACIN1, TRIM16, TIAL1, ARMCX5, FASTKD2, TUBGCP3, HOXC11, GIN1, CYP1B1, ZBTB38, SLC19A1, RASGRP1, HOXB7, PRR3, NCOA2,
MIR4745, KBTBD4, CTPS1, FOXC1, VAV3, ZNF384, POLR3B, GEMIN4, ASXL1, EMG1, PLK2, GCOM1, EXOSC4, CUL5, ELF4, KPNB1, JAK2, CUX1, ATAD2B, YJU2, SPR, TOR3A, DNAJC22, DENND2D, RBPMS,
MREG, KCNN4, BICRAL, NUP50, ESRP2, DENND4B, EIF5, SMAD7, PPP1R8, FAM20B, BPTF, KHNYN, PLEKHO1, GABPA, PPIF, THUMPD2, PHLDA3, LANCL2, TRRAP, COIL, GTF2IRD1, RNF220, POLR3E, TMEM222, ZNF443,
BAZ1A, JADE1, CAPN15, NMD3, DUSP3, ARFGAP2, MSL1, KMT5B, MYD88, P2RY6, NFE2L2, TRIM13, ZNF672, BRD1, EPS8L1, UTP20, PCGF2, TAF4, TNFRSF1A, GTPBP8, ZNF148, GREB1, BCLAF1, SMAGP, MLLT10,
DOLPP1, PAGR1, ZMYM3, SENP6, TLK1, BHLHE40, ZNF202, SEPHS1, INTS6, MMACHC, SLC7A11, POGK, CTBP1, KAT7, MID1IP1, GATAD1, TLE3, USP24, RXRA, PIGB, PPP4R3A, CAPRIN1, PRDM10, RCHY1, CTDSP1,
SIAH1, LRIF1, FANCL, VPS72, ZBTB7A, USP22, ZMYND11, RPL10, AKAP10, PPCDC, SFMBT1, TRIB3, PTPN9, TMEM35B, CBR3, SMG9, MICALL1, AP5S1, BMPR1A, TRPS1, CD58, SMYD5, PYROXD1, HNRNPA1, SLC6A14,
TDRD3, NOL3, STIP1, DICER1, TRIP6, GINS3, SLC25A15, NRP1, SMAD1, PDGFA, METTL18, IRS1, FMC1-LUC7L2, ZMIZ1, MTMR1, TMF1, RAF1, CPSF7, TENT4A, RABEP2, BATF, HIRIP3, CCNJ, UNG, TBX2,
POLDIP3, CLK4, CCNA2, LTBR, IRX4, SRRM2, JRK, PAIP1, CHST15, DHRS3, WARS2, ADNP, RBM5, MEPCE, MIR1306, BCAR3, STC2, STAG1, SRSF8, PUS1, MUS81, B3GALNT1, ARID1A, USP46, RBM39,
UBE2J1, TAF9B, METTL1, LUC7L2, SMG5, C2CD5, ELF2, PRCC, E2F3, DCTN4, RPRD2, TNPO2, UNC50, PNISR, GOSR1, LRRC8D, TBL1XR1, EIF4ENIF1, KIF22, KIF15, CTCF, RBM22, ZBTB1, ST3GAL1, CYREN,
SCRN1, MID2, PANK4, PNN, PUM2, SNHG20, UBL4A, LSM12, MED13L, TMEM11, SRSF6, SEMA4C, MYB, ZIC1, GSE1, BCL2, CDK13, CLDN3, NBN, ST6GALNAC2, PRNP, TGIF1, ST7-OT3, JADE2, TRIB1,
NDST1, LOC100505991, ZFX, STRN3, SCAF11, ESR1, TASOR, AKAP8, PTPMT1, KIAA0753, NPY1R, SYNCRIP, KBTBD2, UBTF, ZNF692, RHOBTB3, PIGO, ZBTB14, MTHFS, LMNB1, QRSL1, TLK2, ARHGEF5, CEBPG, REV3L,
CAMK2N1, ECPAS, PPP1R26, SPIN2A, GABPB1, NFYC, CXCL12, CSNK1D, RARG, RBM4B, BANP, SLC35D1, PPAN

Up in MCF7 cells (874):
ASF1B, RNMT, CLEC16A, ACTR6, LONP2, CLTCL1, KATNB1, PLGLB2, SERTAD2, PPP2R5B, ANKMY2, TIAM1, GLYR1, NSUN6, GFPT2, HMOX1, AGFG2, DPYSL2, STON1, BTN2A2, ESS2, GPR20, PIKFYVE, FAM114A1, SAT1,
STOM, STK3, LTB4R, ATP6V0A1, HBA1, NIT1, RUBCN, BNIP3L, CHCHD7, WRAP53, ISG15, KIF3A, HSD17B11, TECPR2, MICB, CBFA2T2, ALDOC, TOR1B, C14orf132, TTBK2, HECTD4, FZD4, DUSP10, PLEKHO2, FHL1,
PKNOX2, MRPS31P5, KLHDC10, RETREG3, GNS, PREPL, WIPI1, DPYSL4, SNAPC1, KIFAP3, USB1, TESK2, MICAL3, UBE2L6, MYO10, UAP1L1, LZTFL1, DNAI7, PLAGL1, MICA, RADX, SERPINI1, TBC1D16, ALAS1, MAST3,
CXCR4, SPDYE2, HEY1, USP20, GTF2B, NME5, CDH15, H2AC15, PGM3, GEM, SERPINE2, CRY1, ITM2C, GPRC5B, TULP3, PTPN1, FCHO1, LOC642533, MNAT1, CDKN2D, RRAGD, CSRNP2, H2AC17, NEDD9, LAMP3,
GRB10, ENGASE, THEMIS2, ZDHHC11, HMGCR, MAP2K3, ARFGAP3, ABTB2, ARL4D, OLFML2A, EIF5B, ARHGEF18, PHKG2, SQLE, PCLO, TSPAN3, RAB40B, RAD9A, PPP1R2, CDC14B, TCFL5, UNC119, LHX2, SLC31A2, MAP3K3,
SLC25A20, TNFAIP1, ACSL3, NAV2, MINPP1, PRSS8, SLC16A1, RAD17, CRYBG2, WSB1, NEU1, TOX4, PLEKHM1, INPP5F, PAIP2B, TNFAIP3, NFKBIE, PPP2R3A, PLEKHA6, CGRRF1, SNAP29, DUSP1, SPTLC2, TBXA2R, TMEM135,
AFF1, KDSR, CNNM4, SOAT1, FSCN1, OPTN, PSMB9, TRIM62, PADI3, LOC100996724, PRKACA, MYBL1, VAMP1, PEX3, FUCA1, CPD, LPIN1, H2AC25, ZNF277, LOC155060, ITPR1, PDE6D, NRTN, CSRP2, MAP1B,
RHOBTB2, GNAI2, TMEM41B, WDR37, NAP1L3, FOS, DOCK4, ODC1, TIPARP, ATP6V1H, PKIA, TMSB15A, B4GALT5, ZBTB48, GRK5, JAG2, GLS, PPP1R13B, CXADR, PTCH1, KIDINS220, DZIP3, ULBP2, XYLT1, CYFIP2,
IFT57, FADS3, EPAS1, H2AC11, MMUT, NCALD, CLMN, SYNJ1, YPEL5, LOC100996761, ASB6, PDE4A, GARRE1, CREB3L2, PRPH, SELENBP1, EGR1, GLRX, ELOVL4, PEX1, KIAA0513, H2BC8, OPN3, TMEM45A, GRAMD1C,
ANKRA2, PCDH9, ARMCX2, PIK3CD, RNF114, HMGCS1, H3-3B, STK17B, KCTD13, MTSS1, SLC25A44, TSSK2, NXF1, CCNA1, CYP4F2, FAM53C, DYRK3, CDKN1C, KDM4B, SH3BGR, ADARB1, AHDC1, WDR44, TPCN1, GNA11,
ATP2B4, OTULINL, CCDC28A, EPOR, KIF3B, SLC36A1, SASH1, CLCN3, GCDH, LMBR1L, FAM13A, TRAM2, RIPK4, CLBA1, ZKSCAN5, RP2, INTS5, TSPAN5, MRTFA, KIF5C, CCNG2, ZDHHC11B, MOK, NOSIP, SLC17A5,
GBF1, CSGALNACT2, SLC2A6, UBE2O, SUSD6, INPP5A, ERG28, SERPINB9, SEPTIN10, MAP1A, LY75-CD302, POR, BCORL1, AGPAT1, BMERB1, CNP, ZCCHC24, PIAS1, NAT1, STXBP1, ZSWIM8, TUBA4A, SH2B3, MSH5-SAPCD1, ALAD,
SYBU, RANBP10, TTLL7, TRAK1, WDR70, MUC3B, KIAA0586, TUBB3, ATRN, MFSD12, CRYM, HSPA1B, MICAL2, EVI5, CYTH1, MAP3K9, PLIN3, CBLB, DAAM1, TSGA10, ARHGAP29, RBBP5, DNAAF1, PKD1, EXT1,
INPP5K, PBXIP1, PPP1R12B, MAP3K13, SOWAHC, CSPP1, HBA2, CRIPT, SEPTIN6, BEX4, SLC9A1, ETV5, GOLGA8O, ARHGEF3, CCDC88A, LOC728392, MARK4, PLGLB1, ADRB2, MPP2, TMEM184B, HSPA2, DOP1A, PARP16, SPTSSA,
TAOK3, SERPINB5, ROBO1, H2AC13, APAF1, RNFT1, DZANK1, RMND5A, PMAIP1, STX7, CRY2, NUDT4, RNFT2, NEDD4L, CASP9, IRF7, SPAG9, PLCG2, SIK1, SAXO6, SORBS1, PPARD, PINK1, ACSBG1, ACO1,
PPL, BICD2, KIF13B, CTNNBIP1, DHRS1, HERC5, MARCHF8, CHAC1, PLLP, LIN37, GABARAPL3, RIMS3, MKNK2, REEP1, BAIAP3, ATF3, LMCD1, ALCAM, NRGN, CSTA, H2BC4, GM2A, ATP6V1D, FBXO3, FAM89B,
NPL, JARID2, GABARAPL1, CCSER2, CALCOCO1, TUBB2A, ADM, GSDMB, HAUS3, CDK2AP2, MLLT11, COL5A1, RYBP, ZNF45, IL21R, ATP11B, THSD1, CHKA, AKAP12, SOX9, HOXA1, CEP104, IER5, GRN, EFNB3,
MT1H, PGBD5, RPS6KA5, COBL, BAIAP2, AKR1C3, FARP2, CALM1, CLIC3, PDPK1, DNAJC16, MXRA7, APLP1, CPM, CDH18, SLC19A2, TOR1AIP2, MAX, FNBP1, HSPA1A, CEP68, MVP, GLDC, ENPP2, HEBP1

Compound: trichostatin A
